CPC005 HCC515 6H-indirubin-3-oxime-10.0
Homo sapiens, Enrichr library LINCS L1000 Chem Pert

Set type: genes differentially expressed after treatment with a drug or compound
Resource: https://clue.io/

Up-regulated or higher (102):
ZNRF4 EIF5B C5 ZNF93 ARID5A MVB12B C6orf62 AAMDC NCK2 TPI1 ABCA5 MCOLN1 CDHR1 ZSCAN12 DYNC2LI1 ZP2 REX1BD B3GALT4 SH3BP5 ADCY2 CNTN1 ZNF84 NR0B1 APEH MAGEB2
EMX1 INHBE ZNHIT1 NEDD4L H2AC11 NR0B2 ASRGL1 CCNC ERLIN1 ZYX CDH3 ARPP19 VWA7 BCL7A CCL25 BRCA1 ZFP36 AMDHD2 ZZEF1 ZSCAN16 BAP1 TCOF1 MAIP1 LDHC FAM149B1
MNAT1 ZNF839 POLR1HASP ATP6V0C YIPF1 CELSR3 KCNJ12 RIGI HNRNPL MSX1 GRID2 HSD17B11 FPGS ANP32A DRD2 CRISP1 TRIM13 ABCA6 ARHGAP29 SLC27A3 CDC45 IFNA2 CERS4 PREPL NUBP2
EHD1 BAHCC1 DCAF10 XPO7 HERC6 GDI2 CALU CHML CD3G SEC22B ETV5 SESN1 ZRSR2 DDX6 FGF5 ZPBP WASHC3 CDC40 ATP5PO GPR31 DCTN5 CORIN DLEC1 TANC2 C2CD5
NOP14-AS1 APBB2

Down-regulated or lower (77):
CCDC15, KPNA6, DNAJC4, SPAG7, SNTB2, MARF1, PPID, EP300, AOAH, PGRMC1, KALRN, NKAPD1, DUT, AAGAB, NRG1, PRRC2C, CBLB, NTRK2, ANKRD27, IL16, STK39, OGDH, DUSP7, CRYGB, ATG9A,
WASF3, SMYD3, CLN3, FTH1P5, TRPV6, HMBS, FASTKD5, ZWILCH, ALPL, LOC440434, CLTC, DNAH3, ERBB2, ASB8, GDF3, LHX1, PRL, MMP1, ATF7IP, KPNB1, CLU, CDK16, BBS4, FLAD1, HNF4A,
EZR, CRYGC, FCER2, CDC42, ANKRD12, CD81, API5, ADRA1A, IL12A, DICER1, G6PC2, ARID4B, BCKDHB, MELK, LARP1, NPM1, ATP6V0A1, CACNA1I, CASKIN2, GTF2IRD1, CSGALNACT2, GTF3A, CAPN9, AJAP1, ZNF83,
WSB2, MTCL1
